LJP005 MDAMB231 24H-enzastaurin-10
Homo sapiens, Enrichr library LINCS L1000 Chem Pert

Set type: genes differentially expressed after treatment with a drug or compound
Resource: https://clue.io/

Up-regulated or higher (13):
ALDH1A2, SLC1A4, EDN1, TUBB2A, SERPINF1, SFN, INSIG1, SQLE, SOX4, SCD, PHGDH, PELI1, RNASE1

Down-regulated or lower (25):
- TXNIP (thioredoxin interacting protein)
- NEK7 (NIMA related kinase 7)
- RASA1 (RAS p21 protein activator 1)
- DPYSL2 (dihydropyrimidinase like 2)
- PNMA2 (PNMA family member 2)
- CD99 (CD99 molecule (Xg blood group))
- PLAAT4 (phospholipase A and acyltransferase 4)
- DDIT4 (DNA damage inducible transcript 4)
- KCNMA1 (potassium calcium-activated channel subfamily M alpha 1)
- KDM3A (lysine demethylase 3A)
- MYBL1 (MYB proto-oncogene like 1)
- ATP1B1 (ATPase Na+/K+ transporting subunit beta 1)
- PLK2 (polo like kinase 2)
- JADE2 (jade family PHD finger 2)
- ETV1 (ETS variant transcription factor 1)
- CD55 (CD55 molecule (Cromer blood group))
- SERPINE1 (serpin family E member 1)
- MT1F (metallothionein 1F)
- BNIP3L (BCL2 interacting protein 3 like)
- EFEMP1 (EGF-like fibulin extracellular matrix protein 1)
- CITED2 (Cbp/p300 interacting transactivator with ED-rich tail 2)
- PAPSS2 (3'-phosphoadenosine 5'-phosphosulfate synthase 2)
- SMAD3 (SMAD family member 3)
- GSTM3 (glutathione S-transferase mu 3)
- LOX (lysyl oxidase)
